Pka-Dependent Coupled Proteomics Phosphoproteomics GSE95008 1
Mus musculus, Enrichr library RNAseq Automatic GEO Signatures Mouse

Study: GSE95008
Set type: genes differentially expressed between conditions of a GEO RNA-seq study

Up-regulated or higher (250):
2610008E11Rik, 2700049A03Rik, 4930503L19Rik, Aatk, Adam17, Agpat5, Aldoa, Amd-ps3, Ankrd1, Ankrd37, Ankrd40, Apbb1, Apoo-ps, Arhgap19, Arvcf, Atad2b, Bbs10, Bdh1, Bmf, Bnip3, Bub1, Camk2n1, Ccdc18, Ccl20, Ccn1,
Ccp110, Cd209c, Cd24a, Cep15, Cep55, Cep78, Cep97, Chn1, Chsy1, Clcnka, Clcnkb, Cldn9, Col27a1, Col4a3, Col4a4, Col8a2, Coq7, Crb2, Cux2, Depdc1a, Dnajc22, Dnmt3a, Drc2, Dsc2, Dsel,
Dync2h1, Efemp2, Efhd1, Egln3, Eml1, Eno1, Eno1b, Errfi1, Espn, Fam162a, Fam171a2, Fam43a, Fbxo47, Fgf5, Fhod3, Fktn, Folh1, Fxn, Fyn, Fzd2, G2e3, G6pc2, Gadd45b, Gapdh, Gen1,
Gjc1, Gm10259, GM15662, Gm16439, Gm20662, Gm28036, Gm45234, Gm4735, Gm7334, Gmpr, Greb1l, Gspt2, Gtf2a1, H1f4, H1f5, H2ac25, H2bc15, H2bc26, H2bc27, H3f4, H4c9, Hdac2, Hdac5, Heyl, Hibch,
Higd1a, Hmgb1, Hnrnph1, Hpgds, Hs3st6, Hspa12a, Htra1, Ift70a1, Ikbip, Il13ra1, Inhbb, Itgb6, Itgb8, Jun, Kcnh3, Kcnn1, Kif20b, Klhl11, Klhl23, Lamc1, Lamc2, Lars2, Limch1, Lmln, Lrp2,
Lst1, Lurap1, Lysmd1, Map3k1, Map7d2, Marcks, Mboat2, Mcf2l, Megf6, Mfsd8, Mif, Mis18bp1, Mmaa, Atr, Moxd1, Mtres1, Mturn, Mus81, Mybpc2, Myl9, Myo3b, Myom1, Narf, Nectin3, Nedd9,
Nes, Nrep, Nsl1, Ntn1, Ntn4, Nxnl1, Or2y7, Osr1, P3h2, P4ha1, Padi2, Palm, Pank1, Papln, Pde4c, Pdk1, Pepd, Pfkl, Pfkp, Pgam1, Ggt1, Pgk1, Pgk1-rs7, Plekho1, Polq,
Ppp2r3c, Prmt6, Prob1, Prr5l, Tns1, Rab11fip4, Ranbp6, Rap1gap, Rap2b, Rasal1, Rasd1, Rasl11a, Rassf8, Rcor2, Rev3l, Rfx3, Rhcg, Rhob, Rnf122, Rnf43, Rpgr, Rpl9-ps6, Scd1, Seh1l, Selenom,
Sh2d3c, Skida1, Slc16a10, Slc4a3, Smad1, Smarcd3, Smpd1, Snta1, Sorbs1, Sox11, Sp4, Sparc, Spata7, St3gal6, Syne2, Tal1, Tctn3, Tdp1, Tfcp2l1, Tgfb2, Tgfb3, Tgif2, Thoc1, Ticrr, Tinagl1,
Tln2, Tm4sf1, Tmcc2, Tmem176b, Top2a, Trim17, Ttll5, Twist1, Vash1, Vps37d, Blm, Vwa2, Wdr35, Wnt9b, Zbed4, Zcwpw1, Zfp1005, Zfp125, Zfp280c, Zfp518a, Zfp560, Zfp606, Zfp729b, Zfp808, Zfp81

Down-regulated or lower (250):
1700123O20Rik, 9130008F23Rik, Abcc3, Abcc4, Abhd14b, Adh1, Akr1b1, Akr1b10, Akr1c19, Alcam, Aldh3b2, Ap1g2, Aqp2, Aqp4, Aqp5, Arap1, Arhgap18, Arhgdib, Asns, Atf5, AU021092, Baiap2l2, BC029214, Bcar3, Bcat1,
Bcl2l14, Bcl2l2, Bid, Bin3, Bnipl, Capg, Casp14, Cbr2, Ccser1, Cd55, Cd9, Cdyl, Ces1d, Cfap300, Chd9, Chst13, Cited4, Cldn8, Clec2d, Clic3, Cndp2, Cops7a, Crabp2, Cryl1, Cth,
Cyfip2, Dcaf11, Ddhd1, Ddit4l, Dgat2, Dgka, Dhrs4, Dnajc21, Dnm3, Dock5, Dusp6, Eepd1, Lbp, Elmo3, Emc2, Entpd2, Eny2, Epha2, Ephb3, Ephx2, Eya2, Fam3d, Fcgbp, Fgf1, Fhdc1,
Fosl1, Fxyd4, G6pc3, Gabarapl1, Gadd45a, Gas1, Ghr, Gjb1, Gm12168, Gm12918, Gm18782, GM26602, Gm4204, Gm44790, Gm5446, Gm7507, Gm7694, Gm8172, Gng12, Gpr39, Gsdmc, Gsdmc2, Gsdmc3, Gsdmc4, Gsdmcl2,
Gstm2, Gstt2, Gstt3, H2-T23, H6pd, Hagh, Hid1, Hmga1b, Hmga2, Hs3st1, Iars1, Il17re, Il1rn, Il36rn, Inmt, Ipcef1, Irf9, Itga1, Itm2b, Itpr2, Ivl, Izumo4, Kank4, Klf5, Laptm4b,
Lgals3, Lrrc26, Lrrc31, Lynx1, Lypd2, Lypd6, Lypd6b, Malrd1, Man2b1, Mapre2, Marcksl1-ps4, Mdp1, Mgat3, Mgat4a, Mmp28, Mnmip1, Mrtfa, Msln, Mthfd2, Muc1, Muc20, Muc4, Nadk2, Napsa, Ndor1,
Nfkbiz, Npr3, Nupr1, Oas1a, Osgin1, Ovol2, Oxr1, Pabpc1, Paqr5, Pck2, Pde4b, Pde4d, Pdzk1ip1, Phc1, Pinx1, Pla2g7, Plaur, Plpp3, Poglut1, Ppfibp1, Ppp1r26, Ppp1r3e, Prkaca, Prom1, Prss22,
Psmb10, Ptger4, Ptk2b, Ptprb, Ptprh, Rab15, Rab43, Rai14, Ranbp3l, Rasgef1b, Reep6, Rhobtb2, Rida, Rin1, Rnf186, Ros1, Rpl30, Rpl37, Rpl37rt, Rps27a-ps2, Runx1, Samd12, Sat1, Scmh1, Sema4a,
Sema4g, Sesn2, Sgpp2, Sh2d4b, Slc25a37, Slc37a1, Slc46a1, Slc4a11, Slc6a9, Slfn2, Sned1, Sorbs3, Spag1, Spink8, Spry1, Spry2, Stk40, Styk1, Sult1c2, Svil, Sybu, Synj2, Tars1, Tcn2, Tgoln1,
Timp3, Tmem140, Tmem213, Tmem45b, Tmem64, Tmprss4, Tmt1a, Top1mt, Tpt1-ps3, Tspan14, Txnrd3, Upk1a, Upk2, Upk3b, Upk3bl, Vamp8, Vgll1, Vopp1, Vrk3, Wdfy2, Wfdc15b, Wwox, Ypel3, Zdhhc14, Zhx2
